# CPC012 PC3 6H-BRD-K86693415-10.0

Organism: Homo sapiens
Source: Enrichr library LINCS L1000 Chem Pert
Set type: genes differentially expressed after treatment with a drug or compound
Resource: https://clue.io/

Up-regulated or higher (28):
- ADGRB1 (adhesion G protein-coupled receptor B1)
- AFF1 (ALF transcription elongation factor 1)
- ANKRD12 (ankyrin repeat domain 12)
- AP1M2 (adaptor related protein complex 1 subunit mu 2)
- AP2S1 (adaptor related protein complex 2 subunit sigma 1)
- ARHGAP25 (Rho GTPase activating protein 25)
- ASIC2 (acid sensing ion channel subunit 2)
- ATG12 (autophagy related 12)
- ATP6V0C (ATPase H+ transporting V0 subunit c)
- BABAM2 (BRISC and BRCA1 A complex member 2)
- BAHD1 (bromo adjacent homology domain containing 1)
- C6orf62 (chromosome 6 open reading frame 62)
- CAPRIN2 (caprin family member 2)
- CDV3 (CDV3 homolog)
- CREB3L1 (cAMP responsive element binding protein 3 like 1)
- EGOT (eosinophil granule ontogeny transcript)
- EP300 (EP300 lysine acetyltransferase)
- ERBB3 (erb-b2 receptor tyrosine kinase 3)
- FOXJ3 (forkhead box J3)
- HNRNPH2 (heterogeneous nuclear ribonucleoprotein H2)
- IFNA2 (interferon alpha 2)
- NXT1 (nuclear transport factor 2 like export factor 1)
- PPIL2 (peptidylprolyl isomerase like 2)
- ZNF287 (zinc finger protein 287)
- ZSCAN12 (zinc finger and SCAN domain containing 12)
- ZSCAN16 (zinc finger and SCAN domain containing 16)
- ZYX (zyxin)
- ZZEF1 (zinc finger ZZ-type and EF-hand domain containing 1)

Down-regulated or lower (40):
- TBC1D9B (TBC1 domain family member 9B)
- ID4 (inhibitor of DNA binding 4)
- NPM3 (nucleophosmin/nucleoplasmin 3)
- BRD3OS (BRD3 opposite strand)
- KIF1C (kinesin family member 1C)
- HUS1 (HUS1 checkpoint clamp component)
- DTNA (dystrobrevin alpha)
- IFNGR1 (interferon gamma receptor 1)
- FBXO21 (F-box protein 21)
- CTSZ (cathepsin Z)
- BNIP3 (BCL2 interacting protein 3)
- C2CD2 (C2 calcium dependent domain containing 2)
- PDGFA (platelet derived growth factor subunit A)
- HSPG2 (heparan sulfate proteoglycan 2)
- HAVCR1 (hepatitis A virus cellular receptor 1)
- ABAT (4-aminobutyrate aminotransferase)
- ADCY9 (adenylate cyclase 9)
- GMFB (glia maturation factor beta)
- TEAD3 (TEA domain transcription factor 3)
- TBC1D13 (TBC1 domain family member 13)
- HUNK (hormonally up-regulated Neu-associated kinase)
- MARF1 (meiosis regulator and mRNA stability factor 1)
- TAF6 (TATA-box binding protein associated factor 6)
- IMPDH1 (inosine monophosphate dehydrogenase 1)
- NUDT21 (nudix hydrolase 21)
- ITGB5 (integrin subunit beta 5)
- DNMT1 (DNA methyltransferase 1)
- ITGA4 (integrin subunit alpha 4)
- NPM1 (nucleophosmin 1)
- NRIP3 (nuclear receptor interacting protein 3)
- ZWINT (ZW10 interacting kinetochore protein)
- ITPR1 (inositol 1,4,5-trisphosphate receptor type 1)
- ALDH3A2 (aldehyde dehydrogenase 3 family member A2)
- TMEM161A (transmembrane protein 161A)
- NPAS2 (neuronal PAS domain protein 2)
- MPP3 (MAGUK p55 scaffold protein 3)
- BAZ2A (bromodomain adjacent to zinc finger domain 2A)
- ITSN1 (intersectin 1)
- TBXA2R (thromboxane A2 receptor)
- ITGB6 (integrin subunit beta 6)
